Gene set: CB-38-AW77_10uM
Species: Homo sapiens
Database: Harmonizome dataset NIBR DRUG-seq U2OS MoA Box Gene Expression Profiles
Description: Dose=10uM, 2-Methyl-7-((3-methylthiophen-2-yl)(pyridin-2-ylamino)methyl)quinolin-8-ol, Apoptosis Inducers;Caspase Activators;Mcl-1 Inhibitors targeting MCL1 (Novartis, 2907292)
Link: https://pubchem.ncbi.nlm.nih.gov/compound/2907292
Set type: drug perturbation
Association: gene-drug perturbation associations by differential expression of gene following drug perturbation
Measurement: gene expression by RNA-seq

Increased expression (57):
- FAU (FAU ubiquitin like and ribosomal protein S30 fusion)
- LGALS3BP (galectin 3 binding protein)
- FTL (ferritin light chain)
- RPL18A (ribosomal protein L18a)
- BEST1 (bestrophin 1)
- KISS1 (KiSS-1 metastasis suppressor)
- ARF5 (ARF GTPase 5)
- PSMB3 (proteasome 20S subunit beta 3)
- ATP6V0B (ATPase H+ transporting V0 subunit b)
- RPS15A (ribosomal protein S15a)
- FTH1 (ferritin heavy chain 1)
- NDUFA11 (NADH:ubiquinone oxidoreductase subunit A11)
- LSM7 (LSM7 homolog, U6 small nuclear RNA and mRNA degradation associated)
- THOC6 (THO complex subunit 6)
- RPLP2 (ribosomal protein lateral stalk subunit P2)
- CRYAB (crystallin alpha B)
- HMGA1 (high mobility group AT-hook 1)
- MYL2 (myosin light chain 2)
- ID3 (inhibitor of DNA binding 3)
- C19orf33 (chromosome 19 open reading frame 33)
- BLVRB (biliverdin reductase B)
- TGM2 (transglutaminase 2)
- TMEM258 (transmembrane protein 258)
- TMEM147 (transmembrane protein 147)
- CALU (calumenin)
- UBC (ubiquitin C)
- HDAC5 (histone deacetylase 5)
- RPS15 (ribosomal protein S15)
- GUK1 (guanylate kinase 1)
- ATOX1 (antioxidant 1 copper chaperone)
- MVP (major vault protein)
- MLF2 (myeloid leukemia factor 2)
- UQCRQ (ubiquinol-cytochrome c reductase complex III subunit VII)
- TRIP6 (thyroid hormone receptor interactor 6)
- SSR4 (signal sequence receptor subunit 4)
- LMNA (lamin A/C)
- TIMP1 (TIMP metallopeptidase inhibitor 1)
- ROMO1 (reactive oxygen species modulator 1)
- RPL30 (ribosomal protein L30)
- MFGE8 (milk fat globule EGF and factor V/VIII domain containing)
- APRT (adenine phosphoribosyltransferase)
- ZNRD2 (zinc ribbon domain containing 2)
- C12orf57 (chromosome 12 open reading frame 57)
- GSTP1 (glutathione S-transferase pi 1)
- KCNMA1 (potassium calcium-activated channel subfamily M alpha 1)
- PLPP2 (phospholipid phosphatase 2)
- REXO5 (RNA exonuclease 5)
- RPS3 (ribosomal protein S3)
- CDH22 (cadherin 22)
- TMEM205 (transmembrane protein 205)
- RPL15 (ribosomal protein L15)
- TRIM16 (tripartite motif containing 16)
- MMP3 (matrix metallopeptidase 3)
- RPLP0 (ribosomal protein lateral stalk subunit P0)
- RPS9 (ribosomal protein S9)
- TP63 (tumor protein p63)
- NDUFB10 (NADH:ubiquinone oxidoreductase subunit B10)

Decreased expression (68):
RPS7, DHRS2, HSPA1A, DNAJB1, IFT22, TUBB6, FASTKD5, S100A10, MCM3, NDN, HNRNPAB, CIB2, GALNT2, CENPF, MLXIPL, CRELD2, HNRNPA2B1, BNIP3L, RIOX1, TRIM37, YWHAE, NCK2, ATP6V0C, TARDBP, PHGDH,
EEF1D, POLR1A, HNRNPD, SRSF9, ATP6AP1, CDK4, STIP1, CYTL1, SEC23B, DYNLL2, PKM, YPEL3, TMSB4X, COPS7B, JPT1, RING1, HSH2D, PGK1, ERH, NUTF2, RNF7, CRMP1, CSRNP2, PPP2R2A, PKP4,
KLHL12, ID1, NF1, AJUBA, DELE1, CUL9, FEN1, TERF2, IGF2BP2, NCAPD2, TFDP1, PPP6R3, PNRC2, TRADD, AP3S1, PORCN, RRAS, CCT5
